Organism: Homo sapiens
Source: Harmonizome dataset NIBR DRUG-seq U2OS MoA Box Gene Expression Profiles
Set type: drug perturbation
Association: gene-drug perturbation associations by differential expression of gene following drug perturbation
Measurement: gene expression by RNA-seq

Increased expression (5):
DTYMK, RPL36, CLTA, HLF, THOC6

Decreased expression (4):
GNAS, TMEM25, EIF3L, IFNGR1

Gene list: CA-31-EL19_0.01uM
Dose=0.01uM, 1-((2,6-Difluorophenyl)sulfonyl)-4-(2,3-dihydro-1,4-benzodioxin-6-ylsulfonyl)piperazine, Activator of human pyruvate kinase M2 targeting PKLR, PKM (Novartis, 25210493)
Link: https://pubchem.ncbi.nlm.nih.gov/compound/25210493
